Set: CPC001 VCAP 24H-sdz 21009-10.0
Species: Homo sapiens
Database: Enrichr library LINCS L1000 Chem Pert
Set type: genes differentially expressed after treatment with a drug or compound
Resource: https://clue.io/

Up-regulated or higher (28):
- CDS2 (CDP-diacylglycerol synthase 2)
- CEP72 (centrosomal protein 72)
- BUB1 (BUB1 mitotic checkpoint serine/threonine kinase)
- CFAP45 (cilia and flagella associated protein 45)
- ZNF862 (zinc finger protein 862)
- MSH6 (mutS homolog 6)
- KCNF1 (potassium voltage-gated channel modifier subfamily F member 1)
- CBFA2T2 (CBFA2/RUNX1 partner transcriptional co-repressor 2)
- CDK2 (cyclin dependent kinase 2)
- CLPX (caseinolytic mitochondrial matrix peptidase chaperone subunit X)
- DNAJC9 (DnaJ heat shock protein family (Hsp40) member C9)
- ABL1 (ABL proto-oncogene 1, non-receptor tyrosine kinase)
- MAU2 (MAU2 sister chromatid cohesion factor)
- GNB5 (G protein subunit beta 5)
- DAP (death associated protein)
- NAXD (NAD(P)HX dehydratase)
- RECK (reversion inducing cysteine rich protein with kazal motifs)
- CACYBP (calcyclin binding protein)
- CCL18 (C-C motif chemokine ligand 18)
- C14orf93 (chromosome 14 open reading frame 93)
- ARHGAP28 (Rho GTPase activating protein 28)
- ANXA11 (annexin A11)
- CHRDL1 (chordin like 1)
- GMNN (geminin DNA replication inhibitor)
- NOTCH1 (notch receptor 1)
- DSG2 (desmoglein 2)
- CA12 (carbonic anhydrase 12)
- ELAVL4 (ELAV like RNA binding protein 4)

Down-regulated or lower (19):
- BBIP1 (BBSome interacting protein 1)
- CACNB2 (calcium voltage-gated channel auxiliary subunit beta 2)
- CAD (carbamoyl-phosphate synthetase 2, aspartate transcarbamylase, and dihydroorotase)
- CNOT7 (CCR4-NOT transcription complex subunit 7)
- ECPAS (Ecm29 proteasome adaptor and scaffold)
- GMFB (glia maturation factor beta)
- HOXB8 (homeobox B8)
- KIAA0319L (KIAA0319 like)
- MTCL1 (microtubule crosslinking factor 1)
- NPDC1 (neural proliferation, differentiation and control 1)
- NR0B2 (nuclear receptor subfamily 0 group B member 2)
- NRP1 (neuropilin 1)
- PMS2P3 (PMS1 homolog 2, mismatch repair system component pseudogene 3)
- POU4F2 (POU class 4 homeobox 2)
- POU4F3 (POU class 4 homeobox 3)
- PPP1R14B (protein phosphatase 1 regulatory inhibitor subunit 14B)
- SLC26A1 (solute carrier family 26 member 1)
- TBC1D9 (TBC1 domain family member 9)
- TCF12 (transcription factor 12)
